# CPC003 PC3 24H-bufalin-10.0

Organism: Homo sapiens
Source: Enrichr library LINCS L1000 Chem Pert
Set type: genes differentially expressed after treatment with a drug or compound
Resource: https://clue.io/

Up-regulated or higher (85):
AMDHD2, ANXA4, APOE, APOO, AQP1, ARHGAP28, ARID5B, ASIC2, ATP11A, ATP2B1, ATP5F1D, ATXN10, BTN3A3, C11orf71, CACNG5, CALD1, CASP10, CAV2, CCNC, CD44, CEP76, CERS4, CLDN7, CNPY2, CORIN,
CORO1A, DHTKD1, DLAT, EHD1, EMC7, EPOR, ESR1, FOXC2, FRY, GDI2, GFRA2, GOLGA1, GPR107, GRIN2A, HIPK3, HOXA1, HSPH1, IGHM, IL13RA1, IL16, ITGA2B, JPT2, KAT6A, LOXL3, MAP2K2,
MEIS3P1, MELK, MTMR7, MYOZ2, NABP1, NBR1, NCR3, NOS3, PAX4, PHKB, PLCE1, POLR1C, POU5F1P4, PPIL2, PSMA2, PSMD9, PWP1, RAB11A, RAD51C, RAP1GAP, REG1CP, RNGTT, RPL28, SLC35A1, SUB1,
SYK, TAF1A, TBXA2R, TMEM63A, TPI1, UBE2C, ZBTB3, ZNHIT3, ZWILCH, ZWINT

Down-regulated or lower (96):
HDAC6, ALMS1, ACYP2, KLHL27, CENPC, AMACR, BHLHE40, SKIC2, MARS1, MAP4K4, LYRM1, SPAG7, GABBR1, ARHGAP33, SLF2, CAPN3, CLEC7A, RBCK1, ABCG1, CAPNS1, RUVBL1, PLS1, FBXO38, HIPK2, CSTF1,
APRT, GABPB1-IT1, CEACAM5, ADCK2, CAPRIN1, CDK9, CD81, TMEM109, FMO5, ANAPC5, HBB, LBR, CCDC144A, CLEC4M, FH, CCNK, KLF9, NR2C2, CSPG4, CEP97, LPGAT1, AMPD3, PDIA6, CA4, EP300,
ANKRD12, CDC14B, CALM1, ADD3, COPB2, MVB12B, CEBPB, ABCA2, EML3, ATG12, DAG1, CASKIN2, GNB1, ALOX5AP, CHN2, ASAP3, CCL18, KIF14, NOSIP, CLN3, ABHD6, CANT1, P2RY14, HBQ1, LIMK2,
EVA1B, BTBD7, EIF5A, COX7A2L, TAT, AKAP1, TASOR, CYP2A7, CSNK2A1, EID1, PCM1, MAPKAPK2, MOG, B3GALT1, TNFRSF21, CD24, BBLN, ARHGEF12, DHX9, ALPK3, DYNC2LI1
